# AF-81-JB15_0.01uM

Organism: Homo sapiens
Source: Harmonizome dataset NIBR DRUG-seq U2OS MoA Box Gene Expression Profiles
Set type: drug perturbation
Association: gene-drug perturbation associations by differential expression of gene following drug perturbation
Measurement: gene expression by RNA-seq

Dose=0.01uM, Ketoconazole (Novartis, 47576)

Increased expression (11):
- RPLP1 (ribosomal protein lateral stalk subunit P1)
- RRP9 (ribosomal RNA processing 9, U3 small nucleolar RNA binding protein)
- RPL38 (ribosomal protein L38)
- COX5B (cytochrome c oxidase subunit 5B)
- POLR2L (RNA polymerase II, I and III subunit L)
- COX6B1 (cytochrome c oxidase subunit 6B1)
- COMMD4 (COMM domain containing 4)
- UBC (ubiquitin C)
- ATOX1 (antioxidant 1 copper chaperone)
- RPS29 (ribosomal protein S29)
- RPS27 (ribosomal protein S27)

Decreased expression (4):
RPL11, CADM3, CDC20, CUTA

Link: https://pubchem.ncbi.nlm.nih.gov/compound/47576
